BRD-A02481876_Importazole_HA1E_24.0_h_60.0_um
Homo sapiens, Harmonizome dataset LINCS L1000 CMAP Signatures of Differentially Expressed Genes for Small Molecules

Set type: small molecule perturbation
Association: gene-small molecule associations by differential expression of gene following small molecule perturbation
Measurement: gene expression by L1000 assay

Increased expression (162):
1060P11.3 ADAM28 ADAM8 ADGRE5 ADIRF AIM2 ALAS1 ALOX5 AMPD3 ARAP2 ARHGEF2 ASNS ATF3 ATF4 ATP6V0B C1orf116 CBX7 CCDC93 CCL18 CD36 CD52 CD55 CDC34 CDKN1A CEBPB
CEBPG CFD CHI3L1 CHPT1 CIDEB CLEC2B CROCCP2 CSTB CTSL CXCL1 CXCL13 DDIT3 DKK1 DNAJB2 DUSP3 DUSP4 DUSP5 DUSP6 DYRK3 EML3 ETV5 FEM1B FOS FOSL1 FOXO4
FRAT1 FRAT2 GAL GDF15 GNPDA1 GPM6B H2AC25 HERC5 HLA-F HSD17B2 HSPBAP1 IER2 IFI44L IFI6 IFIH1 IFIT1 IFIT3 IFITM1 IGFBP6 IGHM IL1RN IL24 INAVA INPP1 IRAK1
IRF9 IRS2 ISG15 ISG20 JADE2 JOSD1 KCNJ2 KCNK1 KDSR KLF11 KLHL24 KRT14 KRT15 KYNU LAMP3 LPAR2 LY6E MAFF MAGEA12 MAGEA3 MAGEA6 MAP2K3 MCOLN1 MKNK2 MME
MX1 MX2 NPC1 OAS2 OAS3 OASL P2RY13 PARP12 PCK2 PDXK PHGDH PIK3IP1 PIP PLCXD1 PLPP2 PLSCR1 PMAIP1 PPL PSMB8 R3HDM4 RAD9A RALGDS RAP1GAP2 RBM47 RELB
RETREG2 RGS2 RHOF RNF103 RRAGD RSAD2 S100A12 S100A9 SCGB2A2 SERPING1 SESN1 SGK1 SHFL SIRT1 SLC3A2 SLC43A3 SLC6A15 SLCO4A1 SMIM7 SOD2 SPR SQSTM1 STAT1 STK26 STX3
TAP1 TERF2IP TFE3 TMEM158 TRAF4 TRIB3 TSC22D3 TYMP UPP1 VAMP1 WDR45 WIF1

Decreased expression (281):
ABAT, ABCC4, ACAT2, ACTA2, ACTN1, ACTR3, ADAM10, ADAM12, ADAM19, ADAMTS1, ADD3, AK4, AKAP12, AKR1B10, ALCAM, ALDH1A1, ANO10, ARB2A, ARHGDIB, ARL3, ASCC3, ATF6, ATG5, ATP1B1, ATP2B4,
ATXN1, AUTS2, BACE2, BCAT1, BDNF, BICC1, BMP1, BNC2, BNIP3, C1QTNF3, CA9, CALD1, CALU, CAP2, CARMIL1, CASP6, CAV1, CAV2, CCL2, CD200, CD24, CD59, CDC42, CDH11, CDH2,
CDH6, CDK19, CENPF, CETN2, CFI, CHCHD3, CHMP6, CKAP4, CNN3, COL11A1, COL1A1, COL1A2, COL3A1, COL4A1, COL4A2, COL5A1, COL5A2, COL6A3, COMMD10, CSRP2, CSTPP1, CTSC, CYCS, DAB2, DCAF6,
DDX10, DEPTOR, DERA, DKK3, DLC1, DLGAP5, DNAJC15, DST, EFEMP1, EFNB2, EGLN3, EHBP1, EIF4G3, ENC1, ENPP2, EPB41L2, EPHB2, ERAP2, EVL, F2R, FABP1, FABP7, FAM114A1, FAM171A1, FBN1,
FILIP1L, FKBP14, FLRT2, FN1, FNDC3B, FOCAD, FSTL1, FTO, GADD45B, GALNT10, GBE1, GGH, GJA1, GLIPR1, GPX2, GPX3, GRB10, HADH, HEG1, HOMER2, HOXA10, HSD11B2, HSD17B4, HSDL2, HSPG2,
ID4, IGF1R, IGFBP3, IGFBP4, IGFBP5, IGFBP7, IL6ST, ITGAV, ITM2C, ITPR2, KDELR2, KDELR3, KIF20A, LAMA4, LAMB1, LAMC1, LAPTM4B, LGR4, LGR5, LIMA1, LIPA, LOC100505650, LOX, LOXL1, LOXL2,
LRBA, LRRC17, LTBP2, LUM, LYPD1, LYRM4, MAGED1, MARCKS, MATN2, MBNL1, MCAM, MDFIC, ME1, MECOM, MEIS2, MGP, MID1, MMP10, MNAT1, MOK, MRTFB, MSRA, MYCBP, MYH10, MYLK,
MYO10, MYOF, NEDD4, NEDD9, NLGN1, NNMT, NPR3, NR2F2, NRCAM, NREP, NRG1, NRP1, NXN, OLFM4, OXCT1, P3H2, P4HA1, PALLD, PAM, PAX8, PBX1, PCCB, PDGFC, PDIA4, PDLIM5,
PDZK1, PECAM1, PEG10, PGK1, PGM1, PHACTR2, PLA2G2A, PLAT, PLCB1, PLCB4, PLEKHA5, PLOD2, PLXNA2, PON2, POSTN, PRKCA, PRSS23, PTK2, PTPRG, RAP1GDS1, RASA1, RBFOX2, RBM3, RBP1, RETREG1,
RGS1, RHOBTB3, RRBP1, SCP2, SDC2, SEC23A, SEL1L3, SELE, SEMA3C, SEPTIN11, SERPINE1, SERPINE2, SFRP4, SH3BGRL, SLC16A4, SLC17A3, SLC26A2, SLC3A1, SLC4A4, SMARCC1, SMYD3, SNRNP25, SOX17, SPARC, SPOCK1,
SRGN, STXBP6, SULF1, TCF4, TGFB2, TGFBI, TGM2, THBS1, THY1, TIMP3, TMCC1, TMEM135, TMEM14A, TMEM47, TNC, TOX, TPM1, TPM4, TPMT, TSPAN13, TTC28, TUBB, UCHL1, USO1, VCAN,
VWF, WFDC2, WNT5A, WWTR1, ZBTB20, ZBTB38
